Pexidartinib (hydrochloride)_CFPAC-1
Homo sapiens, Harmonizome dataset Tahoe Therapeutics Tahoe 100M Perturbation Atlas

Pexidartinib (hydrochloride) perturbation in CFPAC-1 cell line (Tahoe Therapeutics)

Set type: drug perturbation
Association: gene-drug perturbation associations by differential expression of gene following drug perturbation
Measurement: gene expression by RNA-seq

Increased expression (100):
ERO1A, F3, LAMB3, IGFBP3, NDRG1, CXCL8, ACTG1, LAMC2, DTNA, DCBLD2, DST, FTH1, NAMPT, PGK1, TANC2, TRIO, FAM13A, SYNE2, MAP1B, BIRC3, BNIP3, MAML2, LAMA4, MEF2A, GBE1,
KLF6, MMP7, ITGB1, RPS2, FUT8, ESYT2, KMT2C, HMGA1, FHIP1A, UBA6, SLC2A1, PLOD2, BACE2, RAD51B, ERRFI1, EHBP1, KRT19, LPP, GRB10, BZW1, ASPH, DDIT4, FNDC3B, HUWE1, MXI1,
MACC1, TMSB4X, TNFRSF6B, RBPJ, NCKAP5, ALCAM, MKI67, YWHAZ, PTTG1IP, SPAG9, PLAU, PICALM, MACF1, CLTC, INPP4B, RACK1, SF3B1, SEMA4B, NHS, YEATS2, RIN2, MBNL1, POTEF, ELL2, MINDY2,
HERC3, STC2, S100A6, FLNB, JUP, EZR, AKAP9, SLTM, NFE2L1, SEMA3A, FAT1, PDZD8, CDC73, LDHA, HELZ, DSPP, ANXA1, SNAPC1, KIF5B, FLNA, KMT2E, KLF5, DEPP1, RAB8B, BCAT1

Decreased expression (100):
GAPDH UBC PTMA HSPA5 AHNAK TMSB10 MT2A HLA-B TPT1 RPS27A RPL23 APLP2 RPL19 HSP90B1 RPS29 TM4SF1 RPS21 S100A10 RPS23 UBE2H PDIA4 MCL1 OGA RPS24 APOL1
SDC4 FAM3C RPS25 ANKRD11 JUN FTL TXNIP RPL34 RPL9 RPL28 RPLP2 CANX PPARD PCBP2 RPS6 RPL31 RPS11 EIF4A1 BRD2 FUS IER3 EIF1 PPIB NOP58 TOP1
HNRNPH1 AREG DENND4A CALM2 CDK12 RABGEF1 VMP1 MYL6 PPP1R15A RPL36A POLR2A RPLP1 RPL8 NRG3 MT1X CTNND1 RPS13 RPS15 RPS5 MDK SP100 TBC1D8 RPS8 RHEB RPS10
RAB1A TAOK3 DSCAM TPM1 APOL2 MAP1LC3B ISG15 HSP90AB1 NUCKS1 H3-3B ANXA11 NT5C2 PABPC1 GCC2 RPS16 GOLGB1 CFLAR HECTD1 COXFA4L3 HLA-A BCL2L1 TUFT1 ATP5F1B CLIC4 RBM39
